Gene list: CPC008 A375 6H-BRD-K26831771-10.0
Species: Homo sapiens
Database: Enrichr library LINCS L1000 Chem Pert
Set type: genes differentially expressed after treatment with a drug or compound
Resource: https://clue.io/

Up-regulated or higher (20):
- OGFRL1 (opioid growth factor receptor like 1)
- TBC1D1 (TBC1 domain family member 1)
- HUNK (hormonally up-regulated Neu-associated kinase)
- CEP104 (centrosomal protein 104)
- OLFML2B (olfactomedin like 2B)
- XPNPEP2 (X-prolyl aminopeptidase 2)
- HDC (histidine decarboxylase)
- ITSN1 (intersectin 1)
- ANK1 (ankyrin 1)
- SOS2 (SOS Ras/Rho guanine nucleotide exchange factor 2)
- IGFBP1 (insulin like growth factor binding protein 1)
- ABCC6 (ATP binding cassette subfamily C member 6)
- MARS1 (methionyl-tRNA synthetase 1)
- TG (thyroglobulin)
- ABCC8 (ATP binding cassette subfamily C member 8)
- BEX4 (brain expressed X-linked 4)
- RFX1 (regulatory factor X1)
- APOOL (apolipoprotein O like)
- NR0B2 (nuclear receptor subfamily 0 group B member 2)
- NPRL3 (NPR3 like, GATOR1 complex subunit)

Down-regulated or lower (33):
- CCDC40 (coiled-coil domain 40 molecular ruler complex subunit)
- LAMA2 (laminin subunit alpha 2)
- GPR65 (G protein-coupled receptor 65)
- APLNR (apelin receptor)
- ARRB2 (arrestin beta 2)
- ATG12 (autophagy related 12)
- HGD (homogentisate 1,2-dioxygenase)
- HCN2 (hyperpolarization activated cyclic nucleotide gated potassium and sodium channel 2)
- FLT1 (fms related receptor tyrosine kinase 1)
- CD3E (CD3 epsilon subunit of T-cell receptor complex)
- VPS26C (VPS26 endosomal protein sorting factor C)
- LIMK2 (LIM domain kinase 2)
- DPY19L2P2 (DPY19L2 pseudogene 2)
- COPZ2 (coat protein complex I subunit zeta 2)
- DNPH1 (2'-deoxynucleoside 5'-phosphate N-hydrolase 1)
- FLNA (filamin A)
- ATG3 (autophagy related 3)
- CCDC33 (coiled-coil domain containing 33)
- GAP43 (growth associated protein 43)
- HDGFL3 (HDGF like 3)
- DSG2 (desmoglein 2)
- AHCYL2 (adenosylhomocysteinase like 2)
- FOXG1 (forkhead box G1)
- CBX8 (chromobox 8)
- KNOP1 (lysine rich nucleolar protein 1)
- BAIAP3 (BAI1 associated protein 3)
- ASMTL (acetylserotonin O-methyltransferase like)
- CREB1 (cAMP responsive element binding protein 1)
- MAN2B1 (mannosidase alpha class 2B member 1)
- COPS8 (COP9 signalosome subunit 8)
- DENR (density regulated re-initiation and release factor)
- IL6ST (interleukin 6 cytokine family signal transducer)
- AOAH (acyloxyacyl hydrolase)
